Organism: Rattus norvegicus
Source: Enrichr library TG GATES 2020
Set type: genes differentially expressed in rat or human cells and tissues after a compound
Resource: https://toxico.nibiohn.go.jp/english/

Genes (13):
- Akr1b15 (aldo-keto reductase family 1 member B15)
- Aqp1 (aquaporin 1)
- Bmpr2 (bone morphogenetic protein receptor type 2)
- Ccdc125 (coiled-coil domain containing 125)
- Cimap1b (ciliary microtubule associated protein 1B)
- Dusp6 (dual specificity phosphatase 6)
- Eppk1 (epiplakin 1)
- Exosc3 (exosome component 3)
- Gstp1 (glutathione S-transferase pi 1)
- LOC100912622
- PRSS43
- Rbm43 (RNA binding motif protein 43)
- Spic (Spi-C transcription factor)

Gene list: 28d AA
